BRD-K87142802_veliparib_PC3_24_h_0.04_um
Homo sapiens, Harmonizome dataset LINCS L1000 CMAP Signatures of Differentially Expressed Genes for Small Molecules

Set type: small molecule perturbation
Association: gene-small molecule associations by differential expression of gene following small molecule perturbation
Measurement: gene expression by L1000 assay

Increased expression (30):
- 1060P11.3
- ACP5 (acid phosphatase 5, tartrate resistant)
- ANPEP (alanyl aminopeptidase, membrane)
- AQP3 (aquaporin 3 (Gill blood group))
- CASP2 (caspase 2)
- CDC42 (cell division cycle 42)
- COG7 (component of oligomeric golgi complex 7)
- COL3A1 (collagen type III alpha 1 chain)
- COL6A3 (collagen type VI alpha 3 chain)
- CPVL (carboxypeptidase vitellogenic like)
- CRYAB (crystallin alpha B)
- EGR1 (early growth response 1)
- ETS1 (ETS proto-oncogene 1, transcription factor)
- FOS (Fos proto-oncogene, AP-1 transcription factor subunit)
- HLA-DPA1 (major histocompatibility complex, class II, DP alpha 1)
- IGHM (immunoglobulin heavy constant mu)
- IGKC (immunoglobulin kappa constant)
- KRT19 (keratin 19)
- MAP2K5 (mitogen-activated protein kinase kinase 5)
- MMP9 (matrix metallopeptidase 9)
- MSMB (microseminoprotein beta)
- NPY1R (neuropeptide Y receptor Y1)
- PAN2 (poly(A) specific ribonuclease subunit PAN2)
- POSTN (periostin)
- SCN3A (sodium voltage-gated channel alpha subunit 3)
- SLC4A4 (solute carrier family 4 member 4)
- SPARCL1 (SPARC like 1)
- SPON2 (spondin 2)
- SRSF6 (serine and arginine rich splicing factor 6)
- STC1 (stanniocalcin 1)

Decreased expression (30):
- COL15A1 (collagen type XV alpha 1 chain)
- MAP1B (microtubule associated protein 1B)
- AHCYL1 (adenosylhomocysteinase like 1)
- PBX1 (PBX homeobox 1)
- LDLR (low density lipoprotein receptor)
- TXNL4B (thioredoxin like 4B)
- LIMCH1 (LIM and calponin homology domains 1)
- MAGEA6 (MAGE family member A6)
- SCD (stearoyl-CoA desaturase)
- CCL20 (C-C motif chemokine ligand 20)
- PLCB4 (phospholipase C beta 4)
- HOXB6 (homeobox B6)
- PON2 (paraoxonase 2)
- FAM13A (family with sequence similarity 13 member A)
- CD36 (CD36 molecule (CD36 blood group))
- NQO1 (NAD(P)H quinone dehydrogenase 1)
- PEX11A (peroxisomal biogenesis factor 11 alpha)
- DEFB1 (defensin beta 1)
- TIMP3 (TIMP metallopeptidase inhibitor 3)
- BTG3 (BTG anti-proliferation factor 3)
- TPD52L1 (TPD52 like 1)
- PCK1 (phosphoenolpyruvate carboxykinase 1)
- SEMA3C (semaphorin 3C)
- GABRE (gamma-aminobutyric acid type A receptor subunit epsilon)
- TOB1 (transducer of ERBB2, 1)
- CEBPB (CCAAT enhancer binding protein beta)
- ADAM9 (ADAM metallopeptidase domain 9)
- TNS3 (tensin 3)
- MMD (monocyte to macrophage differentiation associated)
- AGR2 (anterior gradient 2, protein disulphide isomerase family member)
